Organism: Homo sapiens
Source: Harmonizome dataset Tahoe Therapeutics Tahoe 100M Perturbation Atlas
Set type: drug perturbation
Association: gene-drug perturbation associations by differential expression of gene following drug perturbation
Measurement: gene expression by RNA-seq

Increased expression (100):
HSP90AA1, RPS12, RPL23, RPS3, HSPD1, RPL37A, RPS17, JUN, HNRNPH1, AKAP9, RPL9, KLF6, SRRM2, RACK1, IGF2, BAZ1B, MT2A, GBE1, PNN, RPL12, DDAH1, GOLGA4, BCLAF1, RPS6, EIF1,
FTL, ATF4, RPL18, CCDC88A, SRSF11, DSCAM, RPL35, ANP32B, LUC7L3, RCC1, AKAP12, ZFP36L1, YWHAH, SREK1, TMEM87A, PCNX4, B2M, ZBTB20, RPS2, RHOB, NPM1, RPL37, PPIG, RPS4X, CLIP1,
CEP350, DNAJC8, PRRC2C, ISG15, PRDX2, RPL17-C18orf32, BRWD1, ASPH, ENO1, SON, PPP1R12A, BRD2, RPL31, WSB1, SNX3, SF3B1, ANKRD12, FN1, SETD5, SFPQ, ZNF608, LDHA, ZNF146, NDRG1, HNRNPH3,
DCAF7, SEM1, RABGAP1L, TPT1, TMSB10, BRINP3, RPS27, SEC62, USP8, JMJD1C, PDE4D, KMT5B, PARD3B, RB1CC1, ATP5F1E, SET, PALM2AKAP2, SCAPER, HNRNPR, DCBLD2, MIER1, SMARCC1, EGFR, USP22, BRD4

Decreased expression (100):
- TENM3 (teneurin transmembrane protein 3)
- ERBB4 (erb-b2 receptor tyrosine kinase 4)
- ACTG1 (actin gamma 1)
- CTNNA3 (catenin alpha 3)
- APBB2 (amyloid beta precursor protein binding family B member 2)
- ERO1A (endoplasmic reticulum oxidoreductase 1 alpha)
- RAD51B (RAD51 paralog B)
- SEMA3D (semaphorin 3D)
- SLIT2 (slit guidance ligand 2)
- HNRNPA2B1 (heterogeneous nuclear ribonucleoprotein A2/B1)
- RBPJ (recombination signal binding protein for immunoglobulin kappa J region)
- KDM3A (lysine demethylase 3A)
- UBR5 (ubiquitin protein ligase E3 component n-recognin 5)
- HNRNPU (heterogeneous nuclear ribonucleoprotein U)
- NCOR1 (nuclear receptor corepressor 1)
- EIF4A1 (eukaryotic translation initiation factor 4A1)
- BACH2 (BACH transcriptional regulator 2)
- CTNNA2 (catenin alpha 2)
- SMYD3 (SET and MYND domain containing 3)
- TTC28 (tetratricopeptide repeat domain 28)
- TPD52 (tumor protein D52)
- TAF1D (TATA-box binding protein associated factor, RNA polymerase I subunit D)
- VCL (vinculin)
- OGA (O-GlcNAcase)
- CELF2 (CUGBP Elav-like family member 2)
- TUBB (tubulin beta class I)
- ENAH (ENAH actin regulator)
- RPL34 (ribosomal protein L34)
- MKI67 (marker of proliferation Ki-67)
- GNB1 (G protein subunit beta 1)
- WDR45B (WD repeat domain 45B)
- FUS (FUS DNA/RNA binding protein)
- MYL12B (myosin light chain 12B)
- EGLN1 (egl-9 family hypoxia inducible factor 1)
- MCTP1 (multiple C2 and transmembrane domain containing 1)
- NR5A2 (nuclear receptor subfamily 5 group A member 2)
- HSP90B1 (heat shock protein 90 beta family member 1)
- VDAC1 (voltage dependent anion channel 1)
- FOXO3 (forkhead box O3)
- PTMA (prothymosin alpha)
- ZFAND3 (zinc finger AN1-type containing 3)
- ZNF544 (zinc finger protein 544)
- H1-0 (H1.0 linker histone)
- PARD3 (par-3 family cell polarity regulator)
- HMGB1 (high mobility group box 1)
- RPL8 (ribosomal protein L8)
- CASK (calcium/calmodulin dependent serine protein kinase)
- CSE1L (chromosome segregation 1 like)
- PTGES3 (prostaglandin E synthase 3)
- PABPC1 (poly(A) binding protein cytoplasmic 1)
- HDLBP (high density lipoprotein binding protein)
- ZNF33A (zinc finger protein 33A)
- P4HA1 (prolyl 4-hydroxylase subunit alpha 1)
- HNRNPD (heterogeneous nuclear ribonucleoprotein D)
- TANC2 (tetratricopeptide repeat, ankyrin repeat and coiled-coil containing 2)
- NPAS3 (neuronal PAS domain protein 3)
- RERE (arginine-glutamic acid dipeptide repeats)
- TMEM123 (transmembrane protein 123)
- RPLP1 (ribosomal protein lateral stalk subunit P1)
- MDN1 (midasin AAA ATPase 1)
- APP (amyloid beta precursor protein)
- CALM2 (calmodulin 2)
- DNAJC1 (DnaJ heat shock protein family (Hsp40) member C1)
- CBFB (core-binding factor subunit beta)
- SHROOM3 (shroom family member 3)
- MXI1 (MAX interactor 1, dimerization protein)
- RIGI (RNA sensor RIG-I)
- ZNF638 (zinc finger protein 638)
- RNMT (RNA guanine-7 methyltransferase)
- FMNL2 (formin like 2)
- NF1 (neurofibromin 1)
- RPS24 (ribosomal protein S24)
- TBC1D32 (TBC1 domain family member 32)
- SREBF2 (sterol regulatory element binding transcription factor 2)
- JAM3 (junctional adhesion molecule 3)
- GSK3B (glycogen synthase kinase 3 beta)
- MIPOL1 (mirror-image polydactyly 1)
- BLTP2 (bridge-like lipid transfer protein family member 2)
- DNAJA1 (DnaJ heat shock protein family (Hsp40) member A1)
- ACACA (acetyl-CoA carboxylase alpha)
- ZFP64 (ZFP64 zinc finger protein)
- TEAD1 (TEA domain transcription factor 1)
- CCT8 (chaperonin containing TCP1 subunit 8)
- STAU1 (staufen double-stranded RNA binding protein 1)
- CD2AP (CD2 associated protein)
- ANP32A (acidic nuclear phosphoprotein 32 family member A)
- PRKDC (protein kinase, DNA-activated, catalytic subunit)
- DEK (DEK proto-oncogene)
- SNX14 (sorting nexin 14)
- CNOT1 (CCR4-NOT transcription complex subunit 1)
- TRIO (trio Rho guanine nucleotide exchange factor)
- IGF2BP1 (insulin like growth factor 2 mRNA binding protein 1)
- PFN1 (profilin 1)
- DDX17 (DEAD-box helicase 17)
- TMEM135 (transmembrane protein 135)
- NT5C2 (5'-nucleotidase, cytosolic II)
- ZC3HAV1 (zinc finger CCCH-type containing, antiviral 1)
- CHD4 (chromodomain helicase DNA binding protein 4)
- RYBP (RING1 and YY1 binding protein)
- SOX4 (SRY-box transcription factor 4)

Gene list: 18β-Glycyrrhetinic acid_C-33 A
18β-Glycyrrhetinic acid perturbation in C-33 A cell line (Tahoe Therapeutics)
